Organism: Homo sapiens
Source: Enrichr library Drug Perturbations from GEO 2014
Set type: genes differentially expressed after treatment with a drug or compound
Resource: http://www.ncbi.nlm.nih.gov/geo/

Up-regulated or higher (68):
1110001A07RIK 1700016K19RIK 1700019G06RIK 1700129C05RIK 6330500D04RIK ADGRE3 AMDHD1 ANKRA2 ARF3 ARID4B BAG6 BCAR3 BWYSV9GP4 C6orf47 CASKIN2 CCL24 CEP89 CES2 CORO1C DMTF1 DPP8 EP400 ERI3 GATA2 GPC4
GRAPL GSX1 HMGA2 HNMT IIGP1 IL12RB1 MALAT1 MAT2A MED12L MRPL4 NAA30 NACC2 NPHS1 NTNG1 NUP205 NUP50 OLFR1471 OS11G0638000 PKD1L2 PLAGL1 POLR3D PSMD5 RHOA RIMS2 RRAS2
SEC13 SEC23B SELL SIRT1 SLC22A13 SNX3 STAG3 STOX1 STXBP5 SYT4 THRS TMEM121 TMEM181 UGP2 XPO4 YEDY ZBTB41 ZNF48

Down-regulated or lower (141):
1110015O18RIK 3830417A13RIK 5830406J20RIK 9630041G16RIK ACOT9 ADM ADPGK ADTRP AL2 AN4164.2 AQP4 ARHGAP45 ASGR1 ATP13A1 ATP5MJ ATXN10 AU043415 AZI2 B4GALT6 BCL9 BRD1 C19orf12 CAMK2D CASP3 CDC42EP1
CFHR5 CG15760 CG32095 CGRMVGP2 CLDN7 CLK3 CNP COMP CSTF3 CTTNBP2 D030070L09RIK DCAF17 DCAF4 DEDD DISP1 DNAJA3 DRD2 DYDC2 E030041M21RIK E130106K03RIK EMC2 EPS8L1 FBXO9 FCHO2 FSCN2
GAS2L3 GM1499 GNG8 GPAT4 GREM2 H2-T23 HEXIM1 HOXB7 IRX4 ISPG KCNMB1 KLHL5 LINC00517 LOC253039 LPCAT3 LP_2265 LP_2528 LP_3006 MAGOHB MAPK10 MATN2 MID1IP1 MKI67 MOB3A MPHOSPH9
MRPL32 MRPL35 MS4A15 MST1R MUC6 MYH2 NACC2 NMU NPR3 NUCKS1 NUDT11 OASL OR11A1 OS03G0238600 OS04G0517100 OS05G0397300 OS09G0273800 PAM PAPPA2 PATZ1 PDXDC2P PFDN1 PFKFB1 PLAGL2 PLCH2
PNLDC1 PPCS PRKAG3 PYM1 RBAK REXO2 RGMB RPH3AL RPL18 RPS11 SELPLG SEMA4G SGK1 SIX5 SLCO2B1 SLYB SNRK SNU13 SNUPN SV2B TACC3 TAF1A TAF7 TBCEL THRAP3
TM9SF4 TMA16 TNKS TRN-GTT4-1 TUFM UBE2U USP47 USP51 WAPL WDR82 WIPI2 WSCD1 YMBA ZFP322A ZFP948 ZNF576

Set: cisplatin dictyostelium discoideum gpl5382 gse8287 chdir
Study: GSE8287
